Gene list: PHA-848125
Species: Homo sapiens
Database: Enrichr library LINCS L1000 Chem Pert Consensus Sigs
Set type: genes differentially expressed after treatment with a drug or compound
Resource: https://maayanlab.cloud/sigcom-lincs/#/Download

Up-regulated or higher (233):
ABAT, ABCC3, ACADVL, ACOX2, ACP6, ADIRF, ADO, ALDH1A1, ALDOB, AMIGO2, AMT, ANKRD11, AP1G2, APLP2, AREG, ARMCX3, ARMCX6, ASAH1, ASNS, ASS1, ATF4, ATP2B1, ATP6V0D1, ATP6V0E2, ATP8B1,
AZGP1, BAZ2B, BCL2L1, BDH2, BHLHE41, BSDC1, C2CD5, CBX7, CCDC92, CCZ1B, CDIPT, CDK17, CDK5RAP3, CEACAM1, CEBPB, CHAC1, CHGB, COG7, COL4A5, CSAD, CSNK1E, CSRP1, CST3, CTSA, CUTA,
DAD1, DDAH1, DDIT3, DDIT4, DHRS1, DHRS7, DMBT1, DNAJC12, DUSP4, DUSP6, DYNC1LI2, ECHDC2, EGR1, EHD3, ELOB, ETFB, FBP1, FKBP11, GALNT3, GDF15, GLRX, GOLGA8A, GOLGA8H, GPRASP1, GPX1,
GRN, GSPT2, GSTK1, GSTM3, HERC6, HOPX, IFI27, IFI44, IFI44L, IFI6, IFIT1, IFITM1, IRF7, IRF9, ISG15, ITGA3, ITGAV, ITPRID2, JMJD1C, KBTBD11, KCTD5, KDM5B, KRT18, LAMA3, LAMB2,
LAT2, LBH, LDOC1, LGALS4, LONP2, LRP10, LRRFIP1, LUC7L3, MACF1, MAGED2, MAP1LC3B, MAST4, MEIS1, MGLL, MLPH, MOAP1, MX1, MX2, MXI1, MXRA5, MYO5C, NBR1, NDUFB1, NFATC3, NME3,
NPDC1, NPIPB3, OAS1, OAS2, OAS3, OASL, OBSL1, OGT, OXA1L, P4HTM, PBLD, PCK2, PDZK1IP1, PGLS, PHGDH, PI3, PIK3R3, PINK1, PLAAT3, PLEKHA5, POU2AF1, PPP1R3C, PPP1R9A, PRDX2, PROS1,
PRUNE2, PTCH1, PYCARD, R3HDM4, RABAC1, RAP1GAP2, RASA4, RBM6, RBM8A, REG1A, RFX5, RPS27L, RPS4Y1, RSRP1, S100A13, SCAND1, SCGB2A2, SEL1L3, SELENBP1, SELENOP, SEPHS2, SERINC3, SERPINB1, SERPINB6, SIRPA,
SLC35D1, SLC67A1, SLC6A14, SLC6A8, SLC7A1, SNCA, SNX1, SOX9, SPATA20, SPATA2L, SPINK2, SPR, SPRED2, SPRY2, SPRY4, SRSF11, SSR4, STC2, TARBP1, TBL1X, TCIM, TERF2IP, TFF1, TFF2, TLR4,
TM4SF20, TM9SF3, TMEM164, TMEM50A, TMX4, TNFRSF10B, TNFRSF12A, TOB1, TOP1, TP53I3, TPP1, TRAPPC3, TRIB3, TSC22D3, TSPO, TSPYL1, TSPYL4, TST, UPF3A, UQCR11, USH1C, VAT1, VEGFA, VNN1, WDR45,
YPEL5, YTHDC2, ZBTB20, ZDHHC11, ZMYND8, ZNF652, ZNF83, ZNF91

Down-regulated or lower (246):
AEBP1, ANP32E, APOBEC3B, ASF1B, ASPM, ATAD2, ATG5, AURKA, AURKB, AZIN1, BAG2, BARD1, BIRC5, BLMH, BUB1, C1QA, C1QB, CACYBP, CADM1, CCNA2, CCNB1, CCNB2, CCNC, CCNF, CCT4,
CCT6A, CD14, CD163, CD36, CDC20, CDC25A, CDC45, CDC6, CDCA3, CDCA8, CDK1, CDKN3, CENPF, CENPU, CEP55, CFH, CHEK1, CHEK2, CILP, CIRBP, CKS1B, CLEC2B, COA1, COL2A1, COL6A2,
COMMD10, CPB1, CPM, CRABP2, CYP1B1, DACT1, DBF4, DCK, DCN, DEPDC1, DLAT, DLGAP5, DLK1, DNAJC15, DSCC1, DTL, ECT2, EFEMP1, ERAP2, ESRP1, ETS2, EXO1, FABP7, FADS1, FADS2,
FAP, FBXO5, FEN1, FGFR3, FOXD1, FOXM1, GCLM, GDI2, GGH, GINS1, GINS2, GLUL, GNAI1, GOLT1B, GPX3, GRB14, HADH, HILPDA, HJURP, HMGB2, HMGB3, HMGN2, HMMR, HPF1, HPRT1,
HSPA4L, HSPA6, HSPA8, HSPB8, HSPD1, IDH2, IL6, INSIG1, ITGB1BP1, KIF11, KIF14, KIF15, KIF18A, KIF18B, KIF20A, KIF23, KIF4A, KLHL7, KPNA3, KPNA4, LAP3, LAPTM4B, LBR, LMNB1, LPL,
LTF, MAD2L1, MAGEA3, MAGEA6, MAPK9, MCM10, MCM2, MCM5, MKI67, MNAT1, MRPL13, MSH2, MSMB, MYB, MYBL2, MYCL, NCAM1, NCAPG, NCAPG2, NCAPH, NDC80, NEIL3, NEK2, NMU, NPM1,
NUP37, NUSAP1, ODC1, OGFRL1, OIP5, OLFML2B, PAICS, PBK, PCCB, PCLAF, PCNA, PIMREG, PIR, PLK1, PMP22, POLA2, POLD2, POLE2, PRC1, PRIM1, PSMA2, PSMD4, PSRC1, PTGIS, PTTG1,
RAB23, RACGAP1, RAD23B, RAD51, RAD51AP1, RAD54B, RANBP1, RBM3, RDX, RFC3, RFC4, RRM2, S100A8, S100A9, SAP30, SCGB1A1, SDC2, SERINC5, SERPINA3, SERPINF1, SFRP4, SHOX2, SLBP, SLPI, SMC2,
SMC4, SNX10, SPA17, SPAG5, SPC25, SPDL1, SPP1, SQLE, SRSF3, STAR, STMN1, TACC3, TCF21, TCP1, TDO2, TDP1, TFDP2, TFRC, TGFBI, THBS1, TIPIN, TK1, TMEM97, TMPO, TOP2A,
TPM4, TPST1, TPX2, TRIP13, TRMT5, TSPYL5, TTK, TYMS, UBE2C, UBE2S, UCHL5, UCP2, USP1, VRK1, VSIG4, WTAP, XRCC4, YKT6, ZIC1, ZWILCH, ZWINT
